CPC013 HT29 6H-c8273-10.0
Homo sapiens, Enrichr library LINCS L1000 Chem Pert

Set type: genes differentially expressed after treatment with a drug or compound
Resource: https://clue.io/

Up-regulated or higher (125):
- ACAP1 (ArfGAP with coiled-coil, ankyrin repeat and PH domains 1)
- ACTB (actin beta)
- ACTL8 (actin like 8)
- ADAP2 (ArfGAP with dual PH domains 2)
- ADH5 (alcohol dehydrogenase 5 (class III), chi polypeptide)
- AHNAK (AHNAK nucleoprotein)
- AK2 (adenylate kinase 2)
- AKR1B1 (aldo-keto reductase family 1 member B)
- ANGPTL2 (angiopoietin like 2)
- AP1M2 (adaptor related protein complex 1 subunit mu 2)
- AP2S1 (adaptor related protein complex 2 subunit sigma 1)
- APBB1 (amyloid beta precursor protein binding family B member 1)
- APMAP (adipocyte plasma membrane associated protein)
- APOA1 (apolipoprotein A1)
- APOE (apolipoprotein E)
- APPBP2 (amyloid beta precursor protein binding protein 2)
- ARHGAP28 (Rho GTPase activating protein 28)
- ARRB2 (arrestin beta 2)
- ASGR2 (asialoglycoprotein receptor 2)
- ASIC2 (acid sensing ion channel subunit 2)
- ASMTL (acetylserotonin O-methyltransferase like)
- ASXL2 (ASXL transcriptional regulator 2)
- ATF4 (activating transcription factor 4)
- ATG9A (autophagy related 9A)
- BCLAF1 (BCL2 associated transcription factor 1)
- BOP1 (BOP1 ribosomal biogenesis factor)
- BRF2 (BRF2 general transcription factor IIIB subunit)
- C1QA (complement C1q A chain)
- C1QB (complement C1q B chain)
- C5 (complement C5)
- CA14 (carbonic anhydrase 14)
- CACNG4 (calcium voltage-gated channel auxiliary subunit gamma 4)
- CACNG5 (calcium voltage-gated channel auxiliary subunit gamma 5)
- CAPZA2 (capping actin protein of muscle Z-line subunit alpha 2)
- CASP10 (caspase 10)
- CCDC106 (coiled-coil domain containing 106)
- CCHCR1 (coiled-coil alpha-helical rod protein 1)
- CCL18 (C-C motif chemokine ligand 18)
- CCL19 (C-C motif chemokine ligand 19)
- CCL5 (C-C motif chemokine ligand 5)
- CCND2 (cyclin D2)
- CCR9 (C-C motif chemokine receptor 9)
- CD22 (CD22 molecule)
- CD244 (CD244 molecule)
- CDC14B (cell division cycle 14B)
- CDC40 (cell division cycle 40)
- CENPS (centromere protein S)
- CEP72 (centrosomal protein 72)
- CERS4 (ceramide synthase 4)
- CHKB (choline kinase beta)
- CHRNA4 (cholinergic receptor nicotinic alpha 4 subunit)
- CIB2 (calcium and integrin binding family member 2)
- CLN5 (CLN5 lysosomal BMP synthase)
- CNPY4 (canopy FGF signaling regulator 4)
- COMT (catechol-O-methyltransferase)
- CPS1 (carbamoyl-phosphate synthase 1)
- CREB1 (cAMP responsive element binding protein 1)
- CREB3L1 (cAMP responsive element binding protein 3 like 1)
- CROCC (ciliary rootlet coiled-coil, rootletin)
- CTRB2 (chymotrypsinogen B2)
- DARS1 (aspartyl-tRNA synthetase 1)
- DNAI2 (dynein axonemal intermediate chain 2)
- DNASE1L1 (deoxyribonuclease 1 like 1)
- DSG2 (desmoglein 2)
- DSPP (dentin sialophosphoprotein)
- EBAG9 (estrogen receptor binding site associated antigen 9)
- EBP (EBP cholestenol delta-isomerase)
- EDEM3 (ER degradation enhancing alpha-mannosidase like protein 3)
- ENPP1 (ectonucleotide pyrophosphatase/phosphodiesterase 1)
- EPB41L2 (erythrocyte membrane protein band 4.1 like 2)
- EPHA3 (EPH receptor A3)
- EPS8L1 (EPS8 signaling adaptor L1)
- EZH1 (enhancer of zeste 1 polycomb repressive complex 2 subunit)
- FAM149B1 (family with sequence similarity 149 member B1)
- FBLN2 (fibulin 2)
- FDFT1 (farnesyl-diphosphate farnesyltransferase 1)
- GABRB3 (gamma-aminobutyric acid type A receptor subunit beta3)
- GAS2 (growth arrest specific 2)
- GATA1 (GATA binding protein 1)
- GINS2 (GINS complex subunit 2)
- GNAS (GNAS complex locus)
- GNAT1 (G protein subunit alpha transducin 1)
- GNL3L (G protein nucleolar 3 like)
- GOLGA1 (golgin A1)
- GPR22 (G protein-coupled receptor 22)
- GYPA (glycophorin A (MNS blood group))
- H3C11 (H3 clustered histone 11)
- HCFC2 (host cell factor C2)
- HCG4 (HLA complex group 4)
- HEBP1 (heme binding protein 1)
- HEMK1 (HemK methyltransferase 1, mitochondrial release factors N(5)-glutamine)
- HLA-DRA (major histocompatibility complex, class II, DR alpha)
- HLF (HLF transcription factor, PAR bZIP family member)
- HLTF (helicase like transcription factor)
- HNRNPAB (heterogeneous nuclear ribonucleoprotein A/B)
- HNRNPH2 (heterogeneous nuclear ribonucleoprotein H2)
- HOMER2 (homer scaffold protein 2)
- ICAM2 (intercellular adhesion molecule 2)
- IDUA (alpha-L-iduronidase)
- INTS3 (integrator complex subunit 3)
- JPT2 (Jupiter microtubule associated homolog 2)
- MIR9-1HG (MIR9-1 host gene)
- NFATC3 (nuclear factor of activated T cells 3)
- NMT1 (N-myristoyltransferase 1)
- NUDT21 (nudix hydrolase 21)
- PIGB (phosphatidylinositol glycan anchor biosynthesis class B)
- PLEKHH3 (pleckstrin homology, MyTH4 and FERM domain containing H3)
- POP4 (POP4 ribonuclease P/MRP subunit)
- PPIL2 (peptidylprolyl isomerase like 2)
- PRKCQ (protein kinase C theta)
- PSMD9 (proteasome 26S subunit, non-ATPase 9)
- RAD51C (RAD51 paralog C)
- RADX (RPA1 related single stranded DNA binding protein, X-linked)
- RAP1GAP (RAP1 GTPase activating protein)
- RBMX (RNA binding motif protein X-linked)
- SORBS3 (sorbin and SH3 domain containing 3)
- STUM (stum, mechanosensory transduction mediator homolog)
- STX1A (syntaxin 1A)
- SYK (spleen associated tyrosine kinase)
- TAX1BP1 (Tax1 binding protein 1)
- TCERG1 (transcription elongation regulator 1)
- TMEM230 (transmembrane protein 230)
- TMEM50A (transmembrane protein 50A)
- TSKU (tsukushi, small leucine rich proteoglycan)
- UBE2J1 (ubiquitin conjugating enzyme E2 J1)

Down-regulated or lower (37):
AGRN, ATP8B2, AURKA, BBLN, BRD3OS, CCPG1, CDC27, COPB2, DPP6, DRC4, DTNA, EIF3M, FHL1, GABRQ, GH1, GTF2E2, HAVCR1, KCNJ12, KCNK15, KIF18B, LHFPL6, LILRB3, LIN7A, LSM14A, MAPKAPK2,
MBD3, MRPL19, MSH6, MTCL1, NOS3, OXCT1, PLCB3, PRPF18, PRR16, RGS10, SMNDC1, TIMM9
